Organism: Mus musculus (genes given as human orthologs)
Source: Harmonizome dataset RummaGEO Gene Perturbation Signatures
Set type: gene perturbation
Association: gene-gene perturbation associations by differential expression of genes across RNA-seq samples from NCBI GEO
Measurement: gene expression by RNA-seq

Increased expression (869):
ABCC5, ABRA, ACKR3, ACP4, ACTR5, ACVR2B, ADAM11, ADAM22, ADAM33, ADAMTS10, ADAMTS15, ADAMTS17, ADAMTS18, ADAMTS6, ADAMTSL4, ADCY1, ADGRB2, ADGRB3, ADGRL3, ADORA3, ADPGK, AFAP1, AGA, AGBL3, AGBL4,
AGRN, AHNAK, AIF1L, AIRE, AK5, AK9, AKAP8L, ALCAM, ALDH1A2, ALDH1L2, ALKBH1, ALKBH7, AMN1, AMPD1, ANGPT2, ANKDD1B, ANKRD16, ANKRD39, ANKRD45, ANO4, APCDD1, ARHGAP22, ARHGAP28, ARID4B, ARL4D,
ARMCX4, ARMH4, ARNT2, ASIC4, ASPG, ASPN, ASXL3, ATG16L2, ATRNL1, AUTS2, B3GALT2, B4GALNT4, B4GALT2, BAMBI, BARX2, BASP1, BCAM, BDH2, BDNF, BEND5, BHLHE41, BMAL2, BMP4, BNC1, BNC2,
BOC, BOK, BPIFC, BRSK1, BRWD1, C14orf132, C14orf39, C1orf146, C2CD4C, C8orf34, C8orf89, CACNA1B, CACNA1E, CACNA1H, CACNA2D1, CACNB1, CACNB3, CACNG7, CAMK1G, CAMTA1, CATSPERG, CCDC102A, CCDC138, CCDC141, CCDC142,
CCDC167, CCDC39, CCDC60, CCDC8, CCL25, CCN4, CCNB1IP1, CCNG1, CCNL1, CCNL2, CCSER1, CD28, CD63, CDH11, CDH24, CDH3, CDH8, CDKN1A, CDNF, CDON, CEACAM20, CELF4, CELSR1, CEMIP, CEP44,
CERS1, CERS4, CFAP74, CFAP91, CHAD, CHD3, CHRM2, CHRM3, CHRNA1, CILP, CLASRP, CLCF1, CLCN2, CLIP3, CLIP4, CLK4, CLMP, CLSTN2, CNKSR2, CNKSR3, CNN1, CNNM1, CNTFR, COBL, COL12A1,
COL16A1, COL1A1, COL1A2, COL22A1, COL26A1, COL27A1, COL3A1, COL4A5, COL4A6, COL5A2, COL6A1, COL6A2, COL9A3, COPS9, COXFA4L2, CPE, CPT1C, CPZ, CRABP1, CRABP2, CRB2, CREBZF, CRIM1, CRISPLD2, CROCC,
CSTPP1, CTHRC1, CTNND2, CTXN1, CUEDC1, CXCL14, CXXC4, CYP1B1, CYP26B1, CYP2S1, CYP46A1, CYSTM1, DACT1, DACT3, DBN1, DCBLD2, DCUN1D5, DDAH2, DDI1, DDIT4, DDR1, DDR2, DGKQ, DIPK1B, DLEC1,
DLG4, DLG5, DLX6, DNAAF2, DNAAF4, DNAL1, DOCK6, DPYSL4, DRC9, DSEL, DTX3, DVL2, DZIP1L, EBF2, EBF4, ECM2, EDA2R, EFEMP1, EFNA3, EFNA4, EGFL7, EIF4B, EMILIN3, EML5, EN1,
ENAH, ENO2, EPHA3, EPHA4, EPHA5, EPHA7, EPHB3, EPM2AIP1, ERBB2, ERBB4, ERCC5, EXOSC5, EYA4, FABP4, FAM184A, FAM193B, FAM228A, FAM228B, FAT3, FAU, FAXC, FBLIM1, FBLN2, FBN1, FBN2,
FBXL12, FBXL7, FBXO15, FBXO2, FGF9, FGFR1, FJX1, FLNC, FLRT3, FMC1, FMN2, FMOD, FNDC4, FOSL2, FOXC1, FOXD1, FOXF1, FOXL1, FOXO6, FOXP2, FRAS1, FREM2, FRRS1L, FSTL1, FZD2,
FZD3, GABBR1, GABRE, GABRP, GAL3ST3, GALNT13, GARNL3, GAS1, GATA4, GATA6, GDF6, GFOD2, GIGYF1, GJA1, GJD3, GLI1, GLI3, GLP1R, GLS, GNAI1, GNG11, GOT1L1, GPC2, GPC6, GPER1,
GPM6A, GPR162, GPR37, GPR85, GPRASP2, GPSM1, GRAMD1A, GREM2, GRIA4, GRIK2, GRIK5, GRIN2B, GRIN2C, GRIP1, GRIP2, GRK1, GRM5, GRM7, GULP1, GXYLT2, HAND2, HAS1, HAS3, HBE1, HBZ,
HCN1, HCN4, HDDC3, HDGFL3, HECW1, HEPH, HEXD, HHAT, HLX, HMGA2, HOXA10, HOXA13, HOXB3, HOXB4, HOXB6, HOXB8, HOXB9, HOXC4, HOXC5, HOXC8, HOXD11, HOXD13, HOXD8, HOXD9, HPSE2,
HSPA12B, HSPA1A, HTR5A, HUNK, ID3, IER5L, IGFBP2, IGFBP5, IGSF9, IHO1, IL11RA, IL17RD, ILDR2, INSYN2A, IRX1, IRX3, IRX5, ITGA3, ITGB4, ITGB8, ITM2A, JAG2, JPH1, JPH4, JUN,
KAZALD1, KCNA6, KCNAB1, KCND2, KCND3, KCNE3, KCNG3, KCNH7, KCNK1, KCNMB4, KCNQ3, KCNQ5, KCP, KCTD15, KCTD18, KCTD4, KCTD8, KDM5B, KIF1A, KIF26B, KIF7, KLHL29, KLHL31, KLHL34, KLK9,
KRABD3, KRT14, KRT17, KRT19, KRT7, KRTCAP3, LAMA5, LAMB1, LARGE1, LDAF1, LDLRAD2, LEF1, LHCGR, LHFPL4, LIX1L, LMTK3, LMX1A, LOC124904660, LOC728392, LOXL1, LPAR1, LRCH2, LRFN4, LRFN5, LRIG3,
LRP1B, LRP2, LRRC17, LRRC19, LRRC4, LRRN4, LRRN4CL, LRRTM2, LTBP3, LYPD3, LYRM1, MAB21L2, MACROH2A2, MAGI2, MAP1A, MAP1B, MAP3K12, MAP3K7CL, MAP3K9, MAP6D1, MAPK8IP3, MARCHF9, MARCKSL1, MATN4, MDFI,
MDK, MEGF6, MEIS2, METTL25B, MEX3A, MEX3D, MFAP2, MFAP4, MGP, MICAL1, MICAL2, MMP11, MMP16, MMP2, MN1, MOXD1, MPDZ, MPG, MPP3, MPV17L, MRC2, MRPL12, MSI1, MST1R, MTCL1,
MTHFD2L, MTLN, MUC16, MYCN, MYL7, MYO16, NARS2, NBEA, NCAM1, NDN, NDUFB2, NECTIN3, NEGR1, NEK8, NELL1, NEO1, NFATC4, NFE2L3, NFIB, NID2, NIPAL2, NKAIN2, NKAIN3, NLGN1, NLGN2,
NNAT, NOG, NOTCH3, NOX4, NPNT, NR2F1, NR2F2, NREP, NRTN, NRXN3, NTF4, NTM, NTRK2, NTRK3, NUAK1, OAZ3, OBSL1, OMD, OMG, OPCML, OR12D3, OR1R1, OR2H2, OR4P4, OR5I1,
OR6A2, OTOF, OXSR1, OXTR, P3H3, P3H4, P4HA2, PAFAH1B3, PANX2, PAPPA, PARD6G, PATJ, PAX3, PAXBP1, PCBP4, PCDH10, PCDH7, PCDH9, PCDHGA11, PCDHGB1, PCSK5, PDE6H, PDGFA, PDGFC, PDGFD,
PDGFRA, PDPN, PDZD2, PDZD4, PDZRN3, PELI3, PET100, PFN2, PGF, PGM5, PHF20L1, PHLDA3, PHLDB1, PIBF1, PIEZO2, PIM3, PITX1, PITX2, PKD2, PKDCC, PKIA, PLAGL1, PLAT, PLCE1, PLCG1,
PLCXD1, PLCXD3, PLD5, PLEKHA5, PLEKHH2, PLOD2, PLPPR3, PLXDC2, PLXNA4, PMEPA1, PMP22, PNMA8B, POLR2K, POMC, POU5F2, POU6F2, PPFIBP2, PPP1R1B, PPP1R26, PPP1R9A, PPP2R2B, PRDM5, PRDM6, PRKG2, PRKN,
PRLR, PRPF39, PRRT2, PRRX1, PRRX2, PRSS48, PRTG, PSRC1, PTBP2, PTGIS, PTK7, PTN, PTPN13, PTPN14, PTPRS, PXDN, RAB34, RAB44, RAB9B, RADIL, RALYL, RAPGEF3, RASL12, RAVER2, RBM39,
RBMS3, RCN3, REXO5, RGL2, RGS11, RGS5, RHBDF1, RHOBTB3, RHOU, RIMBP2, RIMKLB, RIMS1, RNF169, RNF217, ROBO2, ROR1, ROR2, RPL11, RPL12, RPL13A, RPL41, RPS14, RPS18, RPS3, RPS6KA2,
RSPO1, RTL1, RUFY2, RYR2, S100A14, SAG, SAMD13, SAMD5, SBK1, SBSN, SCAI, SCN8A, SCUBE3, SCX, SEMA3C, SEMA3D, SEMA3E, SEPTIN3, SERPINE1, SERPINH1, SERTAD4, SESTD1, SETBP1, SFI1, SFRP1,
SFRP2, SGCD, SH3GL3, SH3RF3, SHANK1, SHC2, SHROOM3, SIX1, SLC15A5, SLC16A3, SLC16A4, SLC1A3, SLC22A17, SLC25A27, SLC25A36, SLC27A1, SLC4A3, SLC5A3, SLC6A7, SLC7A3, SLC8A2, SLC9A5, SLC9B2, SLIT2, SLIT3,
SMAD6, SMAD7, SMAD9, SMARCA1, SMARCD3, SMIM32, SMOC2, SMTNL2, SNCAIP, SNED1, SNN, SNPH, SNRNP48, SNTG2, SOX11, SOX4, SOX8, SOX9, SPACA6, SPAG1, SPARC, SPATA31F1, SPINDOC, SPINT2, SPMIP2,
SPOCK3, SPON1, SPOPL, SPTBN4, SPTBN5, SSC5D, SSTR1, ST6GALNAC2, ST7L, ST8SIA1, STARD13, STARD9, STC2, STK39, STOX2, STRA6, STX1A, STX1B, SULF1, SULF2, SV2A, SYNE2, SYNGAP1, SYNPO, SYNPR,
SYT11, TBC1D23, TBX18, TBX2, TBX20, TCEA2, TCERG1L, TCHP, TEAD1, TEAD2, TEAD3, TECPR1, TECTA, TENM1, TENM4, TGFB2, TGFB3, THBS3, THSD4, TIA1, TLL1, TM4SF5, TMED1, TMEFF1, TMEM108,
TMEM121, TMEM132A, TMEM151A, TMEM160, TMEM200A, TMEM243, TMEM252, TMEM256, TMEM266, TMEM44, TMEM67, TMEM72, TMEM98, TMTC2, TNFRSF10B, TNNI1, TNRC18, TOMM5, TRAM1L1, TRAPPC6A, TREH, TRIB3, TRIL, TRIM11, TRIM29,
TRIM6, TRIO, TRIQK, TRO, TRPM4, TRPM5, TSPAN3, TSPYL5, TTC14, TTC5, TTLL10, TUB, TUBA1A, TWIST1, TWIST2, TYR, UGGT2, UNC45B, UNC5B, UNC5C, UPK1B, UPK3B, UPP1, USP13, USP35,
USP53, VAMP1, VASH2, VASN, VCAN, VEGFA, VGF, VLDLR, VPS37D, VRK1, WASF3, WDFY1, WDR86, WFDC12, WHRN, WNT11, WNT2B, WNT5A, WNT5B, WT1, WTIP, XKR6, YY2, ZBTB10, ZDBF2,
ZFP37, ZFP57, ZFPM2, ZFYVE27, ZGPAT, ZKSCAN2, ZMAT3, ZNF263, ZNF329, ZNF423, ZNF462, ZNF488, ZNF521, ZNF579, ZNF692, ZNF804A, ZNHIT3, ZSCAN18, ZSCAN2

Decreased expression (705):
WNK1, LRRC25, ACTN1, SARDH, MKNK2, SOWAHA, ANKH, EP300, RFWD3, PLCG2, TTLL12, NMT1, TOP2A, EGR1, ANK1, RHOG, GUCD1, ST3GAL5, RAB8B, AP2M1, SPTA1, TLE5, PTPRJ, ATP5PO, SLC25A37,
CCNB1, RAB27B, AREL1, HSPD1, CDKN2C, PRPF19, SPATA13, ATP2B4, AGPAT1, CCDC6, HIF3A, RHAG, RFX2, FNIP2, LGALS3, ENDOD1, MMP19, FAM220A, RNF123, UBASH3A, C1QB, CENPF, IBA57, PTPN7, STOM,
ITGB3, STARD7, VARS1, KIF14, FAM117A, PABPC4, LANCL2, RAD23A, MARCO, UBAP2, CA3, CAPRIN1, TUBB1, VCL, ALAS2, TCP11L2, PRKCA, UBE2O, DESI1, TTC7A, GP1BB, PPM1L, MKI67, DGAT2, PRDX3,
POLR2A, CLTC, MDH2, MPL, RBPMS2, CDC6, GP1BA, STIL, ACTR1A, APBB1IP, GRAP2, NARF, TUBB4B, TTR, FRMD4A, IQGAP1, RNASEK, LECT2, DLGAP5, PLBD1, SDC3, H2AC4, SOX6, PARVB, RASA3,
MBNL3, ASF1B, DNAJB2, TSPAN33, GNAI2, SLC4A5, H6PD, SLC7A5, PSME3, E2F4, USP49, BCL2L1, C22orf15, ATP2A3, SLC35C1, PTP4A3, FGB, LAPTM5, PRKAR2B, MAT1A, CMAS, TGFB1, SLC25A39, ASAP1, EPB42,
API5, BMP2K, AP2A2, H1-5, SLC40A1, NCOR1, PCYT1B, STRADB, DMTN, DDAH1, TUBA1B, KIF2A, GATAD2A, GPSM2, ANKFY1, BTG2, ELOVL2, HCFC1, SLC14A1, H3C1, GPS2, IFI30, EIF4G2, LRRC8C, MIMS2,
ADD2, MCM3, F2RL2, MARCHF5, KLF3, SCARB1, ACOX2, CKAP2L, BICRAL, SP2, ELOA, RACGAP1, PA2G4, MTA1, MAP2K3, LGMN, ANKRD13A, SSX2IP, DHCR24, FHDC1, ABHD2, PLS1, TAX1BP1, PIK3AP1, USP24,
SPIRE1, TCF19, FZR1, MYL9, RRM1, LY6G6F, SAMD11, CCRL2, POLR2B, ABCC3, PSEN1, SMOC1, PRELP, RUNX1T1, EPB41, RAB3IL1, LBR, NUSAP1, MED8, PLEKHO2, GMPR, BRCA1, CCNB2, PIP5K1B, AGT,
SNX22, KRT20, PACSIN2, TACC1, ITGA2B, CDCA8, WASF2, BIN2, SLC38A5, PSMC2, KIF20A, ALOX12, TLN1, RTP3, IFIH1, TAGLN2, MXD1, PLAGL2, LY6E, PIGQ, SLC25A51, ZBTB7A, ELAVL1, PAH, CDC25B,
MPO, USP32, RAVER1, MTMR3, WDR26, RAB43, ADAM10, DENND4A, SLBP, GSPT1, C1QC, KPNB1, GALNT10, LRRC59, RC3H1, COX7A2, GLTP, HSD17B2, FN3KRP, ATG4D, NFATC3, MKRN1, PTGIR, TKT, FGA,
KIF22, MCM6, NUDT19, ABCD1, ABCF1, GFI1B, PDLIM1, KNG1, IRAG1, ZDHHC3, SLC4A1, TLK1, SLC25A23, MYH9, SLC2A2, UBE2L6, CFL1, HS6ST1, CTSB, CTSC, USF3, SAMD14, STK4, DAZAP1, PKP4,
PHLPP2, CHCHD10, NFYC, CARHSP1, ICAM4, CDR2, CARM1, SERTAD2, E2F8, C6orf62, MIER3, NUP214, ELL2, SERPINA6, NCAPG2, PIR, SLC6A9, F2RL3, GRINA, MMRN1, CD24, BAK1, AZIN1, SFMBT1, SPIC,
APOA2, C1QA, AP2A1, PIP4K2A, CBX5, FUS, GPX1, SYNJ1, GPR155, PDPK1, FXYD1, RMND5A, ZYX, TRIM58, RAD21, HECTD4, HMMR, CELF1, ABAT, KCNJ5, RPL29, TAOK3, DNMT1, NR1H3, MDC1,
ZDHHC5, GALNT2, ANGPTL3, TIMP3, MAVS, SIRPA, ERMAP, CDCA3, RTN3, DNM2, RANBP10, ZNF592, GP6, FBXO7, YPEL4, ADGRG1, SEPTIN8, CERS2, GPR146, GSK3A, LRRC8B, SLC35A4, ACTN4, NUP98, BRPF3,
GOT2, SF3A1, H2AX, EIF3L, PI4KA, ARHGAP1, KCNAB2, FAM120A, HSP90AA1, AURKA, ZNFX1, MPP1, MNS1, STX2, GRN, SUPT16H, PACS2, DAZAP2, PNPO, VANGL1, UROD, JMJD8, DCK, MPST, PLK1,
YBX1, ARFGEF2, AFF1, FAM53B, MYLK3, GP5, CD86, ARHGDIB, TRIP12, PREP, JAK2, EEF2K, TMCC2, PF4, G6PD, FAM78A, SH3YL1, LAMP1, ITGA4, CTBP1, SLC11A1, ATOSB, SLC16A10, RPRD1B, AMPD3,
UBASH3B, PRC1, ART4, PDE5A, PPP1R15A, FABP1, SLC7A8, CA2, CLSPN, ARHGDIA, DEK, ASB2, FN3K, ISG20, LCP1, SSRP1, PIK3R1, COPZ1, CRACD, ALB, FTH1, ABCB11, E2F2, LYN, AK3,
MAPK1, STMP1, EXOC3L4, CPTP, POC1A, RBM38, COTL1, PTBP1, RNASEL, SRRM1, HSPH1, TPCN1, FECH, STK10, TMED10, FCER1G, NT5C3A, HSPA4L, RHCE, ATP2B2, PICALM, MINDY2, CHP1, HNRNPD, GFAP,
LARP7, ANPEP, GNPDA1, KCTD20, LGALS9, PTPN11, NATD1, CCNF, TFDP2, CLIC4, PABPC1, MARCHF8, SLC27A5, SPTB, BSDC1, KIF4A, STT3B, SF3A2, STEAP3, SLC48A1, SLC25A12, GSR, DAAM1, SNX3, RUNX3,
LGALS1, HJV, CD82, TBC1D5, PAQR9, SLA, IFT140, REEP6, SLC43A1, HDLBP, CDKN2D, FBXO34, WBP2, IKZF1, NCOA7, TNFAIP2, SLC31A1, NOLC1, PLEK, TRAK2, PCBP1, MPP2, PRKACA, MAOB, NPLOC4,
SPECC1, TNFRSF14, WDR1, NFE2, BHMT, ALDOB, PSME4, KARS1, NCKAP1L, UCP2, EIF2S3, RNF10, MDH1, HIPK2, UBE2E3, ADD1, ZMIZ2, EPS15, IPO5, TUBB, USP7, INTS3, RRM2, SF3B4, ITGAL,
PDCD6IP, CNST, EHD3, CHD7, TRIM59, DROSHA, CTSE, ACMSD, GP9, SMAP1, HMBS, UBAC1, SERINC3, MAPRE2, RNPEP, HMGA1, DCAF12, PPP1R9B, ARRB1, FRYL, NUP210, UPF1, KDM7A, PAPOLA, NCOA4,
CFP, TCOF1, NUP62, UBXN2A, CKAP5, ODC1, RPL21, ISCA1, ADGRE1, SMARCC2, EFTUD2, NSF, HEG1, UNKL, DNAJC8, GBA1, MCM4, CAPN5, UHRF1, PBDC1, ITIH4, KPNA1, RAC2, NXPE2, TOP1,
AHCYL1, HEMGN, HMOX1, FAM111A, CD44, ACTB, UBE2V1, IQGAP2, ITSN1, DHRS11, RPS27A, CRAT, CPEB4, YOD1, INPP5D, CTDNEP1, PARP16, SLC43A3, HNRNPU, WASHC5, H1-4, UBE2L3, GLDC, PARP1, GAS2L1,
MGLL, SLC15A3, NAPA, PRDX2, CARNMT1, SH3GLB1, FERMT3, CPT1A, PCBP2, DOCK8, CTDSP1, PSMC1, CSF1R, AGO2, PIK3CG, RGP1, TPX2, PRPF8, TTC36, PCNA, TAB2, TRIM10, CSNK2B, USP25, GNAZ,
SLC6A4, HERC1, PREX1, CYB5R3, LCP2, WBP11, CEP76, CALM1, PHOSPHO1, UBE2C, CNOT1, EIF2AK1, TAL1, LMNA, CCNA2, PHYHIP, CPN2, THBS1, MIP, APEH, INPP5B, KLF1, APOH, TUBA1C, ANKRD52,
NCAPD2, WRN, B2M, PTBP3, EHD4, FCGR1A, MYBL2, THOC5, SNCA, CAPNS1, HSP90AB1, AHSG, GID8, DMPK, UBE2J1, TMOD1, SLFN14, CD5L, XPO7, XK, CPB2, GYPC, HK1, GTPBP1, ADIPOR1,
KIF18B, SLC44A3, FMO5, CCNK, CAPN1, SYK, MTFR1, MPIG6B, CCT8, TENT5C, PCYT1A, ZNF385A, H3C13, BRD4, CAP1, ZC3HAV1, RPS6KA1, HIPK1, ITGA6, VWF, BCORL1, BLTP2, SF3B3, IL1A, KLKB1,
TRAPPC10, OGDH, RREB1, HUWE1, PSMB2

Gene list: GSE228894_0_v_2_rnmt_mouse
liver strain c57bl/6j wt na vs liver strain c57bl/6j carnmt1 ko na (RummaGEO, )
Study: GSE228894
Link: https://rummageo.com/term-search?q=GSE228894
